Organism: Homo sapiens
Source: Harmonizome dataset NIBR DRUG-seq U2OS MoA Box Gene Expression Profiles
Set type: drug perturbation
Association: gene-drug perturbation associations by differential expression of gene following drug perturbation
Measurement: gene expression by RNA-seq

Increased expression (12):
- EEF1A1 (eukaryotic translation elongation factor 1 alpha 1)
- PGP (phosphoglycolate phosphatase)
- GSTP1 (glutathione S-transferase pi 1)
- VAPA (VAMP associated protein A)
- STOML2 (stomatin like 2)
- SF3B6 (splicing factor 3b subunit 6)
- MYL2 (myosin light chain 2)
- MMP14 (matrix metallopeptidase 14)
- TNNT1 (troponin T1, slow skeletal type)
- PPDPF (pancreatic progenitor cell differentiation and proliferation factor)
- KLRC3 (killer cell lectin like receptor C3)
- OTOP2 (otopetrin 2)

Decreased expression (8):
- CAPZA1 (capping actin protein of muscle Z-line subunit alpha 1)
- TAOK2 (TAO kinase 2)
- TPI1 (triosephosphate isomerase 1)
- NF1 (neurofibromin 1)
- JPT1 (Jupiter microtubule associated homolog 1)
- PCNA (proliferating cell nuclear antigen)
- UBE2S (ubiquitin conjugating enzyme E2 S)
- PANK3 (pantothenate kinase 3)

Set: BF-96-PY22_1uM
Dose=1uM, trans-N-(1-Acetyl-2,3-dihydro-1H-indol-6-yl)-N-(1-benzyl-piperidin-4-yl)-3-phenyl-acrylamide (Novartis, 6011884)
Link: https://pubchem.ncbi.nlm.nih.gov/compound/6011884
